# Oxybutynin

Organism: Homo sapiens
Source: Enrichr library LINCS L1000 Chem Pert Consensus Sigs
Set type: genes differentially expressed after treatment with a drug or compound
Resource: https://maayanlab.cloud/sigcom-lincs/#/Download

Up-regulated or higher (244):
ACTB, ADAMTS1, ADAT1, AKAP12, AKR1B1, ALCAM, ALDH1A3, ALOX5AP, AMD1, AMPD3, ANXA3, AP1M2, APOC1, ARPC1A, ASCL1, ASPN, ATP2B4, ATXN7L3B, AUTS2, BCHE, BCL11B, BEX3, BEX4, BMI1, BPI,
BTN3A3, C1QA, C2, CALB1, CASP10, CASP3, CCNA2, CCNB1IP1, CCNL1, CD164, CD46, CD47, CD59, CD81, CDH3, CEACAM6, CEACAM8, CFB, CHI3L1, CHST2, CITED2, CLCA2, CLDN1, CLDN4, CLDN7,
CLTC, CLUH, CP, CPB1, CPVL, CST7, CTSD, CTSG, CXCL1, CYFIP2, DEFA4, DHCR24, DHCR7, DIPK1A, DLD, DLK1, DNAJA3, DNMT3A, DNTT, EIF2AK3, EIF3E, EIF3M, EIF4H, EIF5A, ELOVL5,
ELP5, EPCAM, ESRP1, ETS2, F3, FAM3C, FAP, FBLN5, FERMT2, FLNA, FMOD, FOLR1, FST, FUS, GALNT3, GALNT7, GBP1, GCH1, GCNT1, GLS, GREM1, HACD1, HBD, HES1, HLTF,
HOOK2, HSPA8, ID4, IFI16, IFRD2, IGLL1, IL13RA2, INHBA, INSM1, IPO7, ITGA4, ITGB1BP1, JUNB, KANK2, KCNS3, KHDRBS3, KLK5, KLK8, KRT7, LAPTM4B, LBH, LCN2, LCP1, LCP2, LDOC1,
LOX, LRRC15, LTA4H, LTBP3, LTF, LUM, LXN, MAGI2, MALL, MAN2A1, MAP7, MEIS2, METRN, MFAP5, MMP8, MOAP1, MPO, MPRIP, MRPL12, MRPS16, MYH10, MYH9, MYLK, NDST1, NID2,
NOVA1, NPR3, NPY, NRN1, OAT, ODC1, PAK1, PCSK1, PCSK1N, PDGFRA, PDLIM2, PDP1, PDZK1IP1, PGGHG, PIEZO1, PILRB, PLAT, PLEKHJ1, PLOD2, PMP22, POLR2L, PON3, PPP1R12A, PRG2, PRKAR2B,
PRKCH, PRPF19, PRUNE2, PSMD6, PSTPIP2, PXDN, RAB11FIP2, RAD23B, RARRES1, RECK, RFC2, RHOBTB3, RNF144A, RNF167, RRS1, S100A14, S100A7, S100A9, SAMD4A, SC5D, SCG2, SCG5, SCN3A, SERPINB2, SFRP4,
SLC15A2, SLC25A6, SLC4A4, SLC7A5, SLPI, SMAD1, SORBS2, SOX11, SPON1, SPTSSA, SREBF1, SSBP2, SST, ST6GALNAC5, STK26, STK32B, SULF1, TACSTD2, TARP, TCEAL9, TCIM, TCTA, TFRC, THAP12, THBS2,
TMEM47, TNC, TNFAIP3, TNFSF10, TNFSF4, TNIK, TOX, TPD52L1, TPM4, TRIB2, TRIP6, TSPAN12, TSPAN13, TSPYL5, TUG1, UBP1, UQCRFS1, USP14, WT1

Down-regulated or lower (248):
SNRNP25, PBLD, TMT1A, IGF2BP3, TIAM1, CYP1B1, ADIRF, CDKN2A, HERC5, CA4, RELB, NTRK2, ANXA10, SCGB1A1, SHC1, LYZ, GOT1, MAP1LC3B, LOXL2, TM4SF4, CLEC3B, SYCP2, F5, CCDC59, MYBPC1,
CACYBP, BANK1, IFT74, PIK3C2B, SETBP1, ANXA1, G0S2, CYP2C18, GDF15, NELL1, ZNF586, SPINK1, HERPUD1, LSM5, MBOAT7, ARL3, PAPSS1, SERPINF1, FABP4, CYP3A5, ASMTL, GPX2, HYAL1, APOLD1, OLFM1,
SF3A3, GLA, OAS2, ACAT2, ANO1, HERC6, UBE2E3, ISG20, ISG15, KIAA0232, MXI1, ST6GALNAC2, SALL1, NR2F2, CTBS, IFI44, CLU, MNAT1, DNAJB4, DHDDS, IQCK, WIPI1, DUSP6, COL9A3, IGFBP4,
DDIT3, HSPA4L, CHPT1, TAP1, TF, HSPA1A, CEP170, CCL5, MT1X, MT1HL1, CAPN6, TTC39A, PRR4, SLC47A1, GLUD1, TXN, ACAA2, STX18, ANXA4, CTSZ, PLAAT3, R3HDM4, CD55, IFI44L, MT1E,
A2M, MRPS15, SLC16A6, CARD10, BMPR1A, RPA3, WDR45, ARG2, FGFR1, HOXB6, ARNT2, CALML4, VWF, COL5A2, RTP4, COL2A1, GRHPR, RAB40B, POLR2I, HELLS, CD93, PCOLCE2, BTG1, ATP6V1D, IFI27,
CNOT4, ATP1A2, CD9, CIAO3, KRT13, IFT25, CXCL14, SRGN, TGFBI, LGALS4, ZFYVE26, SLC1A4, S100P, TRPS1, SUPV3L1, IL17RB, KRT23, F2RL1, PPARG, AP3S1, PGAM1, HOXC6, CDO1, HEY1, TBC1D31,
CCL20, WWP1, COQ8A, SLC6A8, PHLDA1, MYRIP, MT1F, SMYD2, GSTM3, MKNK1, MYL6B, DMAC2L, ACSL5, ID2, OAS1, AKR1C3, MAP2K6, MAGEA1, BLNK, E2F2, NPTX2, CKS2, EVA1B, DUSP3, IL1RN,
LY86, DAXX, SCNM1, RSAD2, SERPINA1, ACOT7, PLEKHA5, MT1H, PLCG2, GABRP, FGFR3, MX1, SPA17, FN1, BCAS1, NDUFB8, ITM2C, SRC, XPO7, HEBP2, AKR1C1, NEK3, HOXC10, TNFRSF10B, CEP57,
MT1G, TAX1BP1, OAS3, NQO2, CCL19, SLCO4A1, OASL, TBC1D8, ANPEP, TFPI, MT2A, CYTL1, CTH, CAPN2, HMG20B, IL1R2, PPIB, PTGDS, STC2, CES1, MT1M, GRB14, SOX9, AKR7A2, AKR1C2,
CDC45, TFF1, UBE2B, SLC7A11, SPIB, GMDS, EZR, SEC14L1, TRIM8, TFF3, ELOB, CFD, MX2, IFI6, IFIT3, PLAC8, LAP3, TGFBR3, SLC35D2, THBS4, ANXA5, TIMP1, IFIT1
